Organism: Homo sapiens
Source: Harmonizome dataset NIBR DRUG-seq U2OS MoA Box Gene Expression Profiles
Set type: drug perturbation
Association: gene-drug perturbation associations by differential expression of gene following drug perturbation
Measurement: gene expression by RNA-seq

Increased expression (8):
PPDPF, AKR1B1, RPS16, KRT18, RNF39, CRYAB, GRIK5, RPL28

Decreased expression (18):
- DHRS2 (dehydrogenase/reductase 2)
- FGFR1 (fibroblast growth factor receptor 1)
- RAB43 (RAB43, member RAS oncogene family)
- NFKBIB (NFKB inhibitor beta)
- PRPF40B (pre-mRNA processing factor 40B)
- GEMIN7 (gem nuclear organelle associated protein 7)
- SPRYD3 (SPRY domain containing 3)
- CHD4 (chromodomain helicase DNA binding protein 4)
- PI4K2A (phosphatidylinositol 4-kinase type 2 alpha)
- ABTB1 (ankyrin repeat and BTB domain containing 1)
- PHACTR4 (phosphatase and actin regulator 4)
- SMPD1 (sphingomyelin phosphodiesterase 1)
- KDSR (3-ketodihydrosphingosine reductase)
- AHCYL1 (adenosylhomocysteinase like 1)
- ZFP64 (ZFP64 zinc finger protein)
- DNPEP (aspartyl aminopeptidase)
- HNRNPA2B1 (heterogeneous nuclear ribonucleoprotein A2/B1)
- CEBPB (CCAAT enhancer binding protein beta)

Set: CB-47-SB29_0.1uM
Dose=0.1uM, Opc-21268, Vasopressin (AVP) V1a Antagonists targeting AVPR1A (Novartis, 114904)
Link: https://pubchem.ncbi.nlm.nih.gov/compound/114904
